Organism: Homo sapiens
Source: KnockTF
Method: differential expression after knockdown or knockout of a transcription factor or cofactor; direction is not given

Most changed genes, in the source's order (500):
ZNF497, MYEF2, SPINK6, SNORD22, NTRK1, SNX22, GDAP1L1, ADD2, PPP1R16B, ARHGAP24, LINGO1, PRAM1, CD27, FGF22, LAMB4, ISM1, OPCML, RORB, MAG, SNORD65, ZNF20, OVCH2, FABP3, ACTG2, ITK,
GNAT3, LGALS9B, DPYSL5, RNF182, PIK3R6, LMO3, CES1P2, UPK1A, DMRTA2, TMPRSS4, PGCKA1, CYP21A2, GRIK5, PSORS1C2, KLRC2, UPK1B, HAS2, HSPB2, CALHM1, IGF1, UNC5A, SCGB3A2, CEBPE, CHGB, TH,
TM4SF5, MYL2, SNORA44, TSPAN19, PLCL2, DHRS9, CGA, NCAM1, FOXG1, BMP2, GP6, ANKRD6, BTBD16, RASGRP3, STAT5A, ZNF823, CDH10, CRB1, SRPX, NMU, APOBEC3A, NFASC, IL31RA, COL15A1, PKIB,
NTS, CTAGE1, SCARNA21, FAM110A, CUZD1, PTX3, NKX1-2, ANO2, MAN1A1, CAPN9, ZNF702P, COL5A3, CHGA, MAGEH1, SNORA21, PLEKHH2, PCK1, CYP19A1, RGS7, ALOX15B, SDHAP2, ACHE, MFSD2B, DNER, MAP6,
COL6A4P1, MYO16, RGL1, LRRC43, TDRD10, C3orf49, PCDHB11, RDH12, CD4, F7, MAT1A, CALB2, DDO, TAS2R5, PRSS33, PAEP, RASGRP4, DOK7, THBS2, DNASE1L3, FGF19, SPRY4, LRRC19, LRRC4B, THEM5,
HSPA1A, SGSM1, LYG1, SLC6A19, GPA33, PCDHGB1, SLC16A4, PHF21B, JPH3, GABRG2, PRSS22, WFDC1, IGFBP2, NPHS1, MOGAT2, CSAG2, AP3B2, SNORD83B, WSCD1, CREB5, HMGCS2, SAA2, GARIN4, MEI1, CALCB,
DCAF4L1, LPL, SLC2A9, HSPA1B, XKRX, WASH5P, SNAI2, SLC16A8, PLCH1, RBPJL, HAVCR2, IGFL1, EREG, THSD1, CILP, CLDN22, HSPA6, IL1A, MSI1, ZNF805, PRICKLE4, NR3C2, LCK, ZACN, ERC2,
MKRN9P, PNPLA1, CMKLR2, DIRAS1, SBSN, FOLR3, ASZ1, CACNA1I, NEGR1, TRPV3, AREG, TFF1, PCDH1, FRMD3, POU2F2, COL23A1, SLC7A4, ZFHX2, ANKFN1, SLC45A1, FAM180B, CAPN8, PNMA2, ENPP1, ARNT2,
KRCC1, RHOH, CTTNBP2, ANKRD1, SLCO1B3, RNU11, SRRM5, TEX14, SYT5, PTGIR, VTN, ZNF772, DPEP2, RPRM, NTRK2, ABCA8, ALOX5AP, THSD7A, DCDC1, ZNF831, CPXM1, SLCO2A1, PABPC4L, SLITRK5, ZNF619,
PON3, DACT2, ALPL, ESRRB, COL8A2, F2, SOX2, EMID1, DNAH10, PAG1, KPNA7, EDN2, MYL7, MYO7B, SH2D2A, CMTM1, NCF4, FLRT3, LSP1, HOOK1, NUP210L, SOX17, ANGPTL7, IL21R, RSAD2,
MOV10L1, KCNG3, NRXN2, SHISA2, SOCS2, TNFAIP3, CRABP1, NCF2, THBD, PRKCG, DHH, SIGLEC16, PSG1, DPRXP4, VWF, RASGRF1, RBP1, CNN1, HOXA2, GSG1, P4HA3, ST3GAL6, SEMA5B, GSDMC, PPP1R1C,
GPR27, KSR2, C1QTNF8, TCN2, NYX, SNORA51, PCYT1B, PGM5, NTSR1, NKD2, COL3A1, WNT5B, KCNG4, MAGI2, NMNAT3, SNORD67, MMP13, CD22, CAPN3, WNT7A, RASSF2, KCNMA1, SLC17A7, FOXN4, FBP1,
MIR564, GCNT1, HSPA8, PRKCB, PTHLH, ECM2, DPYSL4, CECR2, CABP1, PRICKLE2, SEC14L5, IRGC, OAS2, DMBT1, GLDC, SNCB, CFAP96, SBK2, CPEB1, ZNF541, HPCAL4, CEND1, ADAM33, MFAP5, FOXS1,
SLC16A14, ADRA1B, CGREF1, NKAIN1, PRKY, GPR143, PCDHB2, AADAC, LRRC17, RERG, BAAT, EDNRA, COL6A3, LGALS4, C1QTNF4, TPRXL, MIR659, SNORD5, PCDHAC2, VSIG8, FOXD4L6, CSF1R, CA5A, SCN4A, USH1C,
HSD17B14, PEX5L, PSG9, SLC26A4, ANGPTL2, ACVRL1, OLFML2B, CCDC62, CFP, PRR15, LINC03040, MASP1, CCL5, PLAC1, SPDEF, LRRN4, ATP8A2, RTN1, CAMP, RASEF, GRIK1, FBN3, PRUNE2, MAML3, SNTB1,
SPIN1, TRPM3, DKKL1, WNT1, SAG, SERPINB2, BCHE, FGF21, SPMIP8, SLC15A3, PIK3AP1, CIROZ, TNFRSF8, GPR87, DAPP1, RAB33A, TNFRSF6B, SERPIND1, RAB40AL, GJB6, COL24A1, SHC4, ZNF551, MIR877, SCARNA6,
H2AC12, PGBD5, VEPH1, ZNF556, FMOD, FOXQ1, GDF15, GMFG, CLEC18B, ADCY5, C20orf141, GATA4, FSTL4, ADRA1D, ARTN, LUM, TOMM6, SYN3, ACTL8, TMPRSS9, NR1H4, FNDC8, PTPN7, FRZB, GLIPR1L1,
CLCA2, SUGT1P3, DHRS2, C5, KCNMB4, CRMP1, TSPAN32, VGF, BARX2, AICDA, TRPM6, CELA2A, CDH22, SLA, CES1, ADAMTS14, SCARA5, ZNF836, STEAP1, B3GAT2, CAMK2D, GNG4, CTDSPL, SLC5A10, ISG20,
PADI1, SCG2, POU3F3, CRB2, RENBP, TTC23L, SLC44A4, RBM24, PLB1, NOX5, TSNAXIP1, CELF5, HNF4A, NFIX, CCND2, ANO1, XDH, SLC26A9, PTPRH, LCN15, NKX2-3, PYCARD, FAM20A, FAM149A, USP9Y,
CFAP92, OPRD1, CD274, ZNF549, DBH, PROZ, SLC14A2, NKX2-8, RBP4, ANKRD31, GRHL3, PKD1L1, NPM2, CYP3A7, ANKRD55, SYNPO2L, KLK7, FOXA3, HSFX1, ZFP42, MEIS3P1, TP53TG3, DHRS7C, LRRC14B, C6orf163

Perturbed factor: HMGA1 (DataSet_03_400)
